CPC018 A549 6H-rottlerin-10.0
Homo sapiens, Enrichr library LINCS L1000 Chem Pert

Set type: genes differentially expressed after treatment with a drug or compound
Resource: https://clue.io/

Up-regulated or higher (53):
DLEC1, TM4SF1, IGHM, IL16, CAPG, KCNA2, IGF1R, FPGS, TCF4, HLA-DRA, AHCYL2, KLHDC8A, CLCNKB, HUNK, CDK5R1, NCR1, PRNP, ATXN2L, CALU, KHDRBS3, HUS1, XK, APMAP, GAPDH, ENDOU,
GJB3, TGFBR2, KCNJ12, PRDM5, ANK2, IFNGR1, ATP1A1, CTSE, AAGAB, ITCH, OGT, KCND3, KCNK5, NOX4, COPS7A, TAF6, RTN3, LAMC3, AMELY, NPAS2, RACGAP1, RAI14, PGM5, NOS2, ADA,
PRY, NPM1, ACAA2

Down-regulated or lower (28):
- ACTN2 (actinin alpha 2)
- AMT (aminomethyltransferase)
- AMZ2 (archaelysin family metallopeptidase 2)
- ATG3 (autophagy related 3)
- BCR (BCR activator of RhoGEF and GTPase)
- BRD4 (bromodomain containing 4)
- BRD7 (bromodomain containing 7)
- C11orf58 (chromosome 11 open reading frame 58)
- CDH4 (cadherin 4)
- CHD3 (chromodomain helicase DNA binding protein 3)
- CHPF2 (chondroitin polymerizing factor 2)
- CLDN7 (claudin 7)
- CLIC1 (CLIC family member 1)
- CTR9 (CTR9 component of Paf1/RNA polymerase II complex)
- DNPH1 (2'-deoxynucleoside 5'-phosphate N-hydrolase 1)
- DPY19L2P2 (DPY19L2 pseudogene 2)
- EIF2B3 (eukaryotic translation initiation factor 2B subunit gamma)
- EPS8L2 (EPS8 signaling adaptor L2)
- FAM120A (family with sequence similarity 120 member A)
- FKBP4 (FKBP prolyl isomerase 4)
- HNRNPH2 (heterogeneous nuclear ribonucleoprotein H2)
- MAN2B1 (mannosidase alpha class 2B member 1)
- MAP1LC3C (microtubule associated protein 1 light chain 3 gamma)
- MBNL1 (muscleblind like splicing regulator 1)
- RRP1B (ribosomal RNA processing 1B)
- SOX11 (SRY-box transcription factor 11)
- TNFRSF21 (TNF receptor superfamily member 21)
- UBE3B (ubiquitin protein ligase E3B)
